Set: SPATA13
Organism: Homo sapiens
Source: Harmonizome dataset CM4AI KOLF21J CRISPRi Gene Perturbation Atlas
Set type: gene perturbation
Association: gene-gene perturbation associations by differential expression of gene A following perturbation of gene B
Measurement: gene expression by RNA-seq
spermatogenesis associated 13.  (NCBI Entrez Gene Database, 221178)

Increased expression (307):
CFHR3 NFAM1 ASPA SHCBP1L TAL2 UNC45B BRINP2 CXCL2 RAPSN ADAMTSL5 SFTPB SFTPD B3GALT2 GNAT3 LILRB3 CSTL1 SLC25A45 INHBB PARP3 ZNF503 USP26 SCG2 SLC26A4 LIPH SERPINA11
SPINK7 HCRTR1 HORMAD1 RIMBP2 OR10A2 RGPD4 PSCA CYP4B1 HIGD1C MEIG1 RBP4 ALDH1A2 ISLR2 ANKRD30B DCST1 SPINT4 C5orf46 KIF19 TMEM88 STOML3 FGF9 MIXL1 ALDH8A1 CRIP1 MAGED4
LGR5 LRRC66 ATOH7 VSX1 ACOT12 TRPC5OS SLC39A12 RTP4 TMEM132C SPAG6 SLC10A6 SERPINC1 PIGZ LOC124901449 TRPC7 SRGN PKD2L1 CEACAM8 SLC2A5 TMPRSS4 TMEM40 HTR3C F5 ABCA8 GATA3
KL PRG4 GBP5 ELFN2 EIF2S3B SPATA31H1 FAM237A C17orf114 CFAP97D2 SMIM45 GNG5B SPAAR MYMK CCDC187 KASH5 G6PC1 NIBAN3 VSIR GDF7 SHC4 NXPE2 TEX101 ZFP28 OASL PCDHA3
ACOT1 IL12RB1 ATP13A5 DNAI1 ARHGDIG SLC22A14 MEP1B KLHL35 CLIP4 OR51B5 IDO2 FGFBP2 STARD6 SAMD15 RGS21 CCR9 GJD3 BARHL1 MIA PGC GZMA OR2A12 MSX2 MSX1 FABP9
HTR1B C17orf107 TH NPPA NACA2 SAMD7 CHRNA1 KCNK3 SPATA9 CPO GNG8 CEACAM16 DBX2 SCNN1B SCUBE2 TMIGD2 ACSM1 KIF4B ZNF479 RORC SST DYNAP CLIC5 QNG1 GABRR2
CPSF4L HUS1B TREH TPSB2 NOX3 LAIR1 C2CD4B VNN2 MUCL1 CDHR5 SHOX2 LYL1 ALOXE3 MCCD1 ZNF703 SHISA8 ZNF541 HPX PRR15L TRAF3IP3 MMP10 GPBAR1 EFCAB12 CFP PGPEP1L
INSL6 TMEM156 KCNA5 RIIAD1 GOLGA8H CYP3A43 GOLGA8M FRMPD1 ANXA8 ZPLD1 GOLGA8T APOL6 C1orf105 CTSS PSG3 HSD11B1 CDCP2 POU3F3 IP6K3 ALOX15B ABCA13 CCDC154 LPAR5 MT1M IFI35
CFI PFN4 GSTA1 RGS8 ATAT1 PIGO SIRT6 TMT1B FAM120A MAPRE2 CYP2C18 PKHD1L1 SYNPO ARSL PUS7 NFXL1 TCL1A NFATC3 SLC35A2 KSR1 MSANTD2 SORCS1 CRNKL1 ZNF254 PCLO
CHP2 LAMC3 CFAP126 NRIP2 TRDN ZNF536 SOWAHD MYO16 FAM222A SCG5 PHTF2 NRG3 MOGAT3 CYB5R1 POTEJ HEPHL1 PCDHGA9 DGCR6 ART4 PCDHGA12 MMP19 CYSRT1 PDZRN4 CELF2 HAVCR2
MUC16 TMEM100 ZNF214 SLC36A1 EXD1 UBAP1 ITGA9 EFHC1 FOXP3 CTSV FKBP6 CLEC2A SLC9A8 CDKN2AIP EFR3B ZNF354B HPS5 SSR2 NUCLEOLIN ZBTB33 PSD3 RFC3 PDPR AP4E1 CYP11A1
CLCN2 RAB4B KIAA1217 LRPPRC APBA1 MAK16 KLHL42 MOCS3 GJC3 EXOC7 POLE3 TBC1D19 BTN3A1 GATC PHF1 AGAP1 TSPAN5 SLC1A2 ATP8A2 TRAPPC14 DYNC1H1 R3HDM2 BDH1 AKAP19 ARHGEF9
GRPEL2 FOCAD PRELID2 MTA2 AMMECR1L ATXN2L NCOA3

Decreased expression (122):
SMAD7, ZNF624, ZNF548, SARAF, GPR34, NHLH2, SULT2B1, TMEM102, CD300A, NLRC4, MYZAP, IMPG2, COL8A2, MS4A4A, OAS3, LDHAL6A, OXTR, SPATA31G1, AGBL4, HSH2D, CAGE1, RASGRP3, GPRASP3, MATCAP2, LSMEM1,
TERB1, CFAP144, EMILIN1, MOG, GNGT2, NR1D1, CER1, TEDC1, ANKS4B, CTCFL, IFFO1, UNC80, PDSS2, LRRC39, RPL7, NUAK2, RBBP4, SPATA13, GNE, FAAP20, ARID3A, C1QTNF3, PHEX, DYNLL1, SRGAP2C,
ECHDC2, ATP5MC1, HPRT1, AKAP9, LMNB1, C19orf38, CYB561D1, DEF6, AMOT, SAXO4, NELFE, TXN, PPM1J, AR, RPS19BP1, NUP35, RUSC2, HLA-F, MOGAT1, PASK, APBA2, PPP1R14B, CRLS1, CRIM1, CDK6,
NRN1L, IL17RE, SLC39A6, CDC73, CYC1, MAST1, POLR2K, SMPDL3A, LRRIQ1, PCDHA4, DDX50, SLC25A32, CNOT6, ERH, SRI, EIF2D, ZBTB5, TULP4, HGS, ACAD8, SLC2A14, STMP1, COMMD4, ATP13A2, TRPM4,
CDH3, CCDC40, FUNDC2, ZBTB38, ZRSR2, PIGU, CENPA, RAB5IF, IDE, PPP1R35, ADH4, ZNF275, CDPF1, IQGAP2, POLR2I, TMEM158, SIRT5, MRI1, MYLK4, PTMA, DYNC2I2, ABCD3
